GSE157594 3 V 4 NICOTINAMIDE MOUSE
Mus musculus, Enrichr library RummaGEO DrugPerturbations 2025

Study: GSE157594
Set type: genes differentially expressed after treatment with a drug or compound
Resource: https://rummageo.com/

Up-regulated or higher (220):
4833439L19Rik, A4galt, Abcc1, Abr, Aco2, Add3, Adgrg1, Adra2a, Aktip, Aldoa, Ankrd13c, Ano5, Dao, Apobec2, App, Aqp6, Aqp7, Arhgap10, Arhgef16, Arhgef28, Asb11, Asb15, Atp1a1, Atp1b1, Atp5if1,
Atp6v0e2, B4galnt3, B9d1, Bbs1, Bdh2, Bicc1, Bicdl1, C1qtnf12, Ca2, Capn13, Casr, Cbx6, Cd63, Cda, Cdh16, Cds1, Celsr2, Cgref1, Clba1, Cldn16, Cldn19, Clic1, Cnnm1, Col16a1, Col4a4,
Crim1, Cryl1, Ctdspl, Ctse, Cyba, Cyp4b1, Cystm1, Dcbld2, Ddr1, DEFB116, Dmtn, Eaf2, Egf, Emx2, Epb41l1, Erich4, Evc, Fbxo7, Folr1, Foxc2, Gcnt1, Gcnt3, Gipc2, Glb1l, Glis1,
Gp2, Gpx3, Gyg1, Hhatl, Hoxa10, Hoxa7, Hoxb7, Hoxc10, Hoxc9, Hoxd10, Hoxd11, Hoxd3, Hps5, Htra1, Idh2, Ift81, Igfbp7, Insrr, Ipcef1, Iqgap1, Kcnj1, Kcnq1, KIAA1614, L1cam, Lama1,
Ldhb, Lmtk2, Lrpap1, Lrrc3b, Lrrc52, Lrrc66, Mapt, Mcur1, Mecom, Mmp28, Mogat1, Mtmr12, Myo15b, Myo3b, Mzb1, Napsa, Neurl1a, Nxph4, Olfm4, Osbpl6, Oxct1, Oxgr1, Oxsr1, Pacrg, Paqr5,
Parp8, Pbxip1, Pck2, Pdzk1, Pfkp, Ggt1, Phc1, Phyhipl, Pkm, Pkn1, Pla2g3, Plekha7, Plscr2, Pnliprp1, Prcp, Prima1, Prkcd, Prr35, Psca, Pth1r, Tns1, Pygb, Rab11fip3, Rab27a, Rab3ip,
Ramp3, Rapgef3, Reep5, Sag, S100a11, Sall3, Scnn1a, Scnn1b, Scnn1g, Sema3b, Sfrp1, Shisa7, Slc12a1, Slc12a3, Slc13a1, Slc13a3, Slc17a1, Slc1a1, Slc22a2, Slc22a6, Slc25a4, Slc34a1, Slc43a2, Slc44a2, Slc4a1,
Slc5a1, Slc5a11, Slc5a9, Slc6a18, Slc6a20b, Slc6a8, Slc9a3, Slc9a4, Slc9d1, Sod3, Sostdc1, Spint1, St14, St6galnac2, Stard8, Sult2b1, Sun3, Tcn2, Tfap2b, Thra, Timp3, Tinag, Tldc2, Tln2, Tmc6,
Tmem139, Tmem229a, Tmem72, Tnfaip8, Tom1l2, Tpm4, Trim35, Trim7, Trpv4, Trpv5, Tshr, Tspan1, Tspan5, Umod, Ush1c, Vamp2, Vav3, Vil1, Wdr47, Wls

Down-regulated or lower (250):
Csrp3, Nags, Abcc6, Hrg, Mmp15, Amdhd1, Sec14l2, Sult1a1, Psmd11, Cd1d1, Shpk, Creb3l3, Aldh2, Tm7sf2, Masp1, Ebp, Ca5a, Ahsg, Spryd4, Pon1, Rgn, Homer2, Serpind1, Alb, Ftcd,
Gls2, Cyb5a, Hsd17b12, Stbd1, Proc, St3gal4, Serping1, Cdo1, Igf1, CES3, Urad, Cyp27a1, Pgrmc1, Fn1, Slc17a4, Oaf, Cpn1, Gnmt, Tmem205, Dtx3l, Sc5d, Gngt1, Apoh, Proz, Asgr2,
Derl2, Igsf23, Psma4, Hand2, Cd302, Cyb5r3, Mocs1, Fga, Slc10a1, Nr5a2, Prdx5, Tapbpl, Azgp1, Ebpl, Slc29a1, Lipc, Pik3ap1, Ambp, Zdhhc6, Mmp14, Zfpm1, Ackr1, Tfpi2, Rbp1, Fabp2,
C8g, Crip2, Ahcy, Apob, Krt8, Trh, Dnase2b, Lgals9, Dhcr7, Vipr1, Tm4sf4, Cfb, Tmem97, Mims2, Slc27a5, Itih1, Elovl2, Gc, Gpat4, Il1rap, Ei24, Txndc15, Angptl3, Apoc3, Scp2,
Nfyb, Maob, Dkkl1, Fdft1, Nipsnap1, Agmat, Pir, Ppp2r5a, Cldn3, Sar1b, Agt, Mgst1, Sephs2, Gpld1, Echdc3, Rpl3, Epb41l4b, Scarb1, Creg1, Otc, Kmo, Hyal1, Map2k3, Stk4, Dap,
Qprt, Lect2, Slc20a2, ADH1C, Hgfac, Pid1, Carhsp1, Rbp4, Scarb2, Adipor2, Tgfbi, Gjb1, Klkb1, Hal, Cp, Fetub, Pxmp2, Glo1, Rmdn2, Clu, Lrrc3, Anxa6, Gdf2, Gchfr, Bmp10,
Plxnc1, Mmd, F10, Clec4f, Ndrg2, Qsox1, Gpt, Pla2g12b, Aox1, Fdps, Fndc4, Pemt, Kng1, Ttr, Vtn, Idi1, Cmtm8, Tfr2, Tom1l2, Bmp1, Nr1i2, Dpys, Mttp, Reep6, Sdr42e1,
Rab32, Egfr, Slc25a15, Colgalt1, Slc35b2, Immp2l, Prdx4, Apoe, Cyp4v3, Rarres2, Ssr4, Prr16, Adh5, Fads1, Acsl5, Pygl, Gnpnat1, Col18a1, Rhou, F7, Cpb2, Nrn1, Haao, Ldah, Qpct,
Sebox, Etnk2, Got2, Itih2, Gltpd2, Dgat2, Cfi, Pigr, Tmprss6, Ifnar2, Cpn2, Hpd, Tlcd4, Fgg, Hsd11b1, Dpy19l1, C8a, Tdo2, Afm, Ido2, Fam114a1, Whamm, Pon3, Ca8, Aadac,
Sdc1, F12, Gcgr, Plg, Hsd3b7, Nudt7, Pex5, Rcl1, Cps1, F9, Adi1, Serpinf1, Sntb1, Mip, Lcat, B4galnt1, B2m, Uroc1, Serpinc1, Gstz1, Pfkfb1, Nfix, Apoa2, Ece1, Apof
